CPC008 MCF7 6H-ncgc00182390-01-10.0
Homo sapiens, Enrichr library LINCS L1000 Chem Pert

Set type: genes differentially expressed after treatment with a drug or compound
Resource: https://clue.io/

Up-regulated or higher (55):
- GPC1 (glypican 1)
- GABRB3 (gamma-aminobutyric acid type A receptor subunit beta3)
- CEP76 (centrosomal protein 76)
- PTK2B (protein tyrosine kinase 2 beta)
- TMCC1 (transmembrane and coiled-coil domain family 1)
- PAPPA2 (pappalysin 2)
- MBNL1 (muscleblind like splicing regulator 1)
- CIB2 (calcium and integrin binding family member 2)
- LOXL1 (lysyl oxidase like 1)
- MELK (maternal embryonic leucine zipper kinase)
- BNC2 (basonuclin zinc finger protein 2)
- DNAI2 (dynein axonemal intermediate chain 2)
- CD8A (CD8 subunit alpha)
- SH3BP5 (SH3 domain binding protein 5)
- DTL (denticleless E3 ubiquitin protein ligase adapter)
- CLDN7 (claudin 7)
- ILK (integrin linked kinase)
- IGHM (immunoglobulin heavy constant mu)
- CLN3 (CLN3 lysosomal/endosomal transmembrane protein, battenin)
- AMT (aminomethyltransferase)
- EDA (ectodysplasin A)
- HSPH1 (heat shock protein family H (Hsp110) member 1)
- CNPPD1 (cyclin Pas1/PHO80 domain containing 1)
- HLA-DMA (major histocompatibility complex, class II, DM alpha)
- CD81 (CD81 molecule)
- ALDH3A1 (aldehyde dehydrogenase 3 family member A1)
- ATP6V1E1 (ATPase H+ transporting V1 subunit E1)
- CD86 (CD86 molecule)
- ALDOB (aldolase, fructose-bisphosphate B)
- AHNAK (AHNAK nucleoprotein)
- AMZ2 (archaelysin family metallopeptidase 2)
- ANKRD12 (ankyrin repeat domain 12)
- USP14 (ubiquitin specific peptidase 14)
- C5 (complement C5)
- EP300 (EP300 lysine acetyltransferase)
- B3GALT1 (beta-1,3-galactosyltransferase 1)
- TMEM258 (transmembrane protein 258)
- LYRM1 (LYR motif containing 1)
- HSP90B1 (heat shock protein 90 beta family member 1)
- BNIP3 (BCL2 interacting protein 3)
- PAX4 (paired box 4)
- ASPH (aspartate beta-hydroxylase)
- ASPN (asporin)
- PIP4K2C (phosphatidylinositol-5-phosphate 4-kinase type 2 gamma)
- AHSA1 (activator of HSP90 ATPase activity 1)
- AASS (aminoadipate-semialdehyde synthase)
- ZNF586 (zinc finger protein 586)
- CCND2 (cyclin D2)
- KANSL1L (KAT8 regulatory NSL complex subunit 1 like)
- PLCE1 (phospholipase C epsilon 1)
- FBLN1 (fibulin 1)
- DICER1 (dicer 1, ribonuclease III)
- CASP1 (caspase 1)
- IL16 (interleukin 16)
- BCR (BCR activator of RhoGEF and GTPase)

Down-regulated or lower (71):
LILRA6 ZNHIT2 MTCL1 ID4 ANAPC5 HUNK CACNB1 ADAMTS7 ETF1 HUS1 CPOX FMO2 COQ8A ZNF79 ID3 ACOX1 CCDC40 ZNHIT6 C6orf62 HDAC6 KIF22 APOC1 PPP2R5D LHCGR DCP1A
IDH1 IL1R1 CALU ATF5 ITPR1 ARHGAP35 EN1 GABBR2 ZNF783 ZNHIT3 ATP5MJ DTX2 FUBP1 HK1 PPP1R14B PLSCR2 CCR1 COCH NAV2 FBXO9 NRXN2 ETAA1 CAD MDN1 PPIE
H4C4 SLC29A1 PLPBP CCDC33 CPNE6 ZNF787 SYNRG OPLAH RAI14 ACSBG1 COPS8 LPCAT4 CD44 GAR1 GPD2 CD164 DBP COMMD4 ATXN10 NR2E3 BICD2
